CPC006 MDST8 6H-BRD-K53903639-80.0
Homo sapiens, Enrichr library LINCS L1000 Chem Pert

Set type: genes differentially expressed after treatment with a drug or compound
Resource: https://clue.io/

Up-regulated or higher (125):
- ACO2 (aconitase 2)
- H2BC5 (H2B clustered histone 5)
- CD3E (CD3 epsilon subunit of T-cell receptor complex)
- TACC2 (transforming acidic coiled-coil containing protein 2)
- AKR1C1 (aldo-keto reductase family 1 member C1)
- APBB2 (amyloid beta precursor protein binding family B member 2)
- ELK1 (ETS transcription factor ELK1)
- ANXA2P2 (annexin A2 pseudogene 2)
- TMEM97 (transmembrane protein 97)
- PAF1 (PAF1 component of Paf1/RNA polymerase II complex)
- CACYBP (calcyclin binding protein)
- GABRP (gamma-aminobutyric acid type A receptor subunit pi)
- NAV2 (neuron navigator 2)
- PMAIP1 (phorbol-12-myristate-13-acetate-induced protein 1)
- ATF2 (activating transcription factor 2)
- DNAH3 (dynein axonemal heavy chain 3)
- DHRS12 (dehydrogenase/reductase 12)
- EPHX2 (epoxide hydrolase 2)
- CYLD (CYLD lysine 63 deubiquitinase)
- GATA3 (GATA binding protein 3)
- TBC1D31 (TBC1 domain family member 31)
- LEPR (leptin receptor)
- GYS1 (glycogen synthase 1)
- CAP2 (cyclase associated actin cytoskeleton regulatory protein 2)
- BCL10 (BCL10 immune signaling adaptor)
- ANKRD26 (ankyrin repeat domain 26)
- CHM (CHM Rab escort protein)
- ARFGAP1 (ARF GTPase activating protein 1)
- ETAA1 (ETAA1 activator of ATR kinase)
- FUBP1 (far upstream element binding protein 1)
- CRYGC (crystallin gamma C)
- ATP5PD (ATP synthase peripheral stalk subunit d)
- FKBP1A (FKBP prolyl isomerase 1A)
- F11R (F11 receptor)
- BET1 (Bet1 golgi vesicular membrane trafficking protein)
- DDIT4 (DNA damage inducible transcript 4)
- PPFIBP2 (PPFIB scaffold protein 2)
- ATP8B2 (ATPase phospholipid transporting 8B2)
- ITGA2B (integrin subunit alpha 2b)
- PPIL2 (peptidylprolyl isomerase like 2)
- CDKN2D (cyclin dependent kinase inhibitor 2D)
- ATXN10 (ataxin 10)
- AKT1 (AKT serine/threonine kinase 1)
- SYNRG (synergin gamma)
- RBCK1 (RANBP2-type and C3HC4-type zinc finger containing 1)
- GNB1L (G protein subunit beta 1 like)
- HOXB8 (homeobox B8)
- GPATCH1 (G-patch domain containing 1)
- IQGAP1 (IQ motif containing GTPase activating protein 1)
- LAMC3 (laminin subunit gamma 3)
- ABHD4 (abhydrolase domain containing 4, N-acyl phospholipase B)
- KLHDC8A (kelch domain containing 8A)
- SRCAP (Snf2 related CREBBP activator protein)
- GALNT1 (polypeptide N-acetylgalactosaminyltransferase 1)
- GAR1 (GAR1 ribonucleoprotein)
- H2BC8 (H2B clustered histone 8)
- AURKA (aurora kinase A)
- OAS1 (2'-5'-oligoadenylate synthetase 1)
- CRYGB (crystallin gamma B)
- CD247 (CD247 molecule)
- IL13RA1 (interleukin 13 receptor subunit alpha 1)
- CAST (calpastatin)
- YRDC (yrdC N6-threonylcarbamoyltransferase domain containing)
- DCAF11 (DDB1 and CUL4 associated factor 11)
- PPIA (peptidylprolyl isomerase A)
- GFAP (glial fibrillary acidic protein)
- AOX1 (aldehyde oxidase 1)
- BCL6 (BCL6 transcription repressor)
- TBC1D1 (TBC1 domain family member 1)
- CD8B (CD8 subunit beta)
- KAZN (kazrin, periplakin interacting protein)
- LDLR (low density lipoprotein receptor)
- CLEC16A (C-type lectin domain containing 16A)
- CD6 (CD6 molecule)
- ALPK1 (alpha kinase 1)
- CHN1 (chimerin 1)
- MEST (mesoderm specific transcript)
- TSPAN3 (tetraspanin 3)
- GPRASP3 (G protein-coupled receptor associated sorting protein family member 3)
- ICAM3 (intercellular adhesion molecule 3)
- PGM5 (phosphoglucomutase 5)
- B4GALT3 (beta-1,4-galactosyltransferase 3)
- CRYGA (crystallin gamma A)
- JMJD7 (jumonji domain containing 7)
- IER3 (immediate early response 3)
- ATN1 (atrophin 1)
- NPAS2 (neuronal PAS domain protein 2)
- DRD1 (dopamine receptor D1)
- COLGALT2 (collagen beta(1-O)galactosyltransferase 2)
- DPT (dermatopontin)
- PIN1P1 (peptidylprolyl cis/trans isomerase, NIMA-interacting 1 pseudogene 1)
- DSC3 (desmocollin 3)
- MIF (macrophage migration inhibitory factor)
- ITGA4 (integrin subunit alpha 4)
- ENPP1 (ectonucleotide pyrophosphatase/phosphodiesterase 1)
- GNA11 (G protein subunit alpha 11)
- CD80 (CD80 molecule)
- ATXN7L1 (ataxin 7 like 1)
- GFRA3 (GDNF family receptor alpha 3)
- KCNJ12 (potassium inwardly rectifying channel subfamily J member 12)
- CDC14B (cell division cycle 14B)
- HESX1 (HESX homeobox 1)
- APLP1 (amyloid beta precursor like protein 1)
- ARHGDIA (Rho GDP dissociation inhibitor alpha)
- CASP1 (caspase 1)
- CALHM2 (calcium homeostasis modulator family member 2)
- CGREF1 (cell growth regulator with EF-hand domain 1)
- CRY2 (cryptochrome circadian regulator 2)
- SLC25A46 (solute carrier family 25 member 46)
- GRM8 (glutamate metabotropic receptor 8)
- LHCGR (luteinizing hormone/choriogonadotropin receptor)
- DENR (density regulated re-initiation and release factor)
- DKFZP434A062 (uncharacterized LOC26102)
- ID2 (inhibitor of DNA binding 2)
- PRPF18 (pre-mRNA processing factor 18)
- ZNF329 (zinc finger protein 329)
- HNF4A (hepatocyte nuclear factor 4 alpha)
- CIB2 (calcium and integrin binding family member 2)
- APLNR (apelin receptor)
- ARMH3 (armadillo like helical domain containing 3)
- CERS4 (ceramide synthase 4)
- ASIC2 (acid sensing ion channel subunit 2)
- ARHGEF4 (Rho guanine nucleotide exchange factor 4)
- MAP3K12 (mitogen-activated protein kinase kinase kinase 12)
- GRIN1 (glutamate ionotropic receptor NMDA type subunit 1)

Down-regulated or lower (31):
- ADRA1A (adrenoceptor alpha 1A)
- IQCH (IQ motif containing H)
- CXCR5 (C-X-C motif chemokine receptor 5)
- ZFAND5 (zinc finger AN1-type containing 5)
- ADA (adenosine deaminase)
- NHLRC2 (NHL repeat containing 2)
- SKIC2 (SKI2 subunit of superkiller complex)
- PWP1 (PWP1 homolog, endonuclein)
- CHRNA5 (cholinergic receptor nicotinic alpha 5 subunit)
- CLINT1 (clathrin interactor 1)
- DECR1 (2,4-dienoyl-CoA reductase 1)
- IFNA2 (interferon alpha 2)
- MBOAT7 (membrane bound acylglycerophosphatidylinositol O-acyltransferase MBOAT7)
- LSM14A (LSM14A mRNA processing body assembly factor)
- HNRNPH3 (heterogeneous nuclear ribonucleoprotein H3)
- MELK (maternal embryonic leucine zipper kinase)
- FPGS (folylpolyglutamate synthase)
- CDK5R1 (cyclin dependent kinase 5 regulatory subunit 1)
- ACTB (actin beta)
- ANKRD10 (ankyrin repeat domain 10)
- ZNF83 (zinc finger protein 83)
- GNPDA1 (glucosamine-6-phosphate deaminase 1)
- CFAP68 (cilia and flagella associated protein 68)
- RUVBL1 (RuvB like AAA ATPase 1)
- SQOR (sulfide quinone oxidoreductase)
- PPID (peptidylprolyl isomerase D)
- MYO10 (myosin X)
- BCR (BCR activator of RhoGEF and GTPase)
- BTG3 (BTG anti-proliferation factor 3)
- PTPN13 (protein tyrosine phosphatase non-receptor type 13)
- PDE4DIP (phosphodiesterase 4D interacting protein)
